QDPR
Homo sapiens, Harmonizome dataset LINCS L1000 CMAP CRISPR Knockout Consensus Signatures

quinoid dihydropteridine reductase. This gene encodes the enzyme dihydropteridine reductase, which catalyzes the NADH-mediated reduction of quinonoid dihydrobiopterin. This enzyme is an essential component of the pterin-dependent aromatic amino acid hydroxylating systems. Mutations in this gene resulting in QDPR deficiency include aberrant splicing, amino acid substitutions, insertions, or premature terminations. Dihydropteridine reductase deficiency presents as atypical phenylketonuria due to insufficient production of biopterin, a cofactor for phenylalanine hydroxylase. [provided by RefSeq, Jul 2008] (NCBI Entrez Gene Database, 5860)

Link: https://ncbi.nlm.nih.gov/gene/5860
Set type: gene perturbation
Association: gene-gene associations by differential expression of gene A following perturbation of gene B
Measurement: gene expression by L1000 assay

Increased expression (250):
RPS4Y1, NFKBIE, ZNF589, EIF1AY, CTSK, CHP1, SLC16A1, CD200, CTSZ, G0S2, RPA3, CDC42, COL5A2, POSTN, CDC42SE1, COL6A1, TNC, TLCD3A, CHRDL1, SLC7A1, PRKCB, KDM5D, ENPP2, CDC20, ASPN,
CXCR4, TUBB2A, GYG2, SFRP1, SKIC8, SUCLG2, COL6A2, TMEM106B, NPY1R, MMP11, SERPINF1, RAD23B, MDFIC, MARCKSL1, FABP5, PJA1, VAMP1, GOLGA8A, MXRA5, GABRP, NTS, TBX3, PTGER3, LEF1, GRB10,
SNX10, EGR2, GABBR1, PLIN1, ANGPTL2, RFC5, ESD, SFRP4, HPRT1, NDN, STC2, ARL4A, TMEM158, KCNN2, THY1, NAP1L3, RCN2, CPB1, PLGRKT, ANPEP, C21orf91, SELENOP, THAP9-AS1, PLAU, CILP,
ASPH, CIDEC, TGDS, REG1A, ADCY1, MMP12, DDX3Y, CIAPIN1, DCT, HILPDA, BCL2A1, GOLM1, PRKAR2B, CPE, LSM5, DUSP2, ANP32A, RIPK2, ALB, PPP1R1A, DACT1, CA14, PCOLCE, RIOX2, USPL1,
MED28, HIRA, CRABP1, REG1B, IPO5, MAPK6, COMP, FSTL1, BID, ASNS, NRN1, PMP22, RASA4, ITIH5, JARID2, PCDH9, COL11A1, NUDT11, RRS1, CITED1, RXYLT1, MAP2K6, ROPN1B, SLC7A7, KRT14,
MMP9, STEAP1, CA2, EDNRB, MAGEA3, CD36, SPINK2, CDC7, ZNF267, DCK, NUP107, HNMT, ZBTB18, ADIPOQ, CXCL3, MAF, FABP4, RUBCNL, PUS3, CSNK1A1, COL10A1, RBM47, DMAC2L, BTG3, AP1S2,
MELK, ALG6, NUTF2, REG3A, LMNB1, NIPSNAP2, OPN3, MSX1, WDR43, HAUS3, SPON2, CD83, USP9Y, BEX1, BRD4, PMEL, MCUB, NUP58, RPIA, MOK, AGPAT5, INSR, ZNF107, TPD52, E2F5,
CDH1, CRABP2, NAA15, CHMP2B, GARS1, MRPS33, MMD, FAM216A, POLG2, TPBG, PLCXD1, DBF4, STX12, DHRS11, CASP2, SERPINB9, PTPN22, TNFSF4, TM4SF4, PFKFB3, ANXA5, OMD, IGF2BP3, TCTA, SCD5,
S100B, DNAJC15, CBX5, TNFAIP6, GSPT2, ENOPH1, ZNF43, ARL6IP5, EFNB3, PDPK1, ANKRD10, SET, HDHD5, DNPH1, SNAI2, PDK3, TMEM135, SUN1, KRT81, E2F2, SPINK1, PTGIS, HMGB1, AKAP7, MRPL57,
ALG5, PDLIM7, INSL3, NPTN, SDC2, SEC61G, COL8A2, SEC23A, IRF8, F13A1, G3BP1, TLE4, OGT, GRB7, C1S, KIF2C, GTF3A, SPRR1B, ZDHHC4, CSAD, NFAT5, POLR3G, CSRP3, NCAPD3, GJA1

Decreased expression (250):
SLPI ADI1 LTF CLU DKK1 HMGCS1 LCN2 AQP3 S100P CYBA RB1 FOLR1 BASP1 ALCAM EMX2 GPX3 MSLN CHST15 MAL VAMP8 P4HB CRISP3 ADGRG6 WNT5A NUSAP1
AMIGO2 SCGB1A1 C3 HOPX XIC IFI27 TSPAN8 ALOX5AP REEP1 QPRT RHOB CD55 RNASET2 NIBAN1 FAM107A MAP7 SPRED2 MEIS1 CEMIP LPCAT1 HCLS1 GPRC5A KLK11 ABCG1 SPOCK2
BMP4 PPP1R3C EMP2 KLK10 LMO2 IFIT1 ANOS1 CLIC3 HMGCS2 AKR1C2 BCL2L1 MVP LIMCH1 ISG15 CYB5A DHRS2 UCP2 TGFA TBX2 ABLIM1 HERC6 ME1 ZIC1 SLC2A10 SEL1L3
PRG2 SYBU COMT SORL1 CDH2 TBCD PERP S100A8 ARHGDIB TMEM100 SLC1A1 IL7R TDO2 ALDH3B1 IGFBP2 CNPY3 RUNX1 TACC2 AKR1C1 ADCY9 POLR2E LGALS3BP ARHGEF10 BMP2 COLEC11
CDH6 FABP7 SFTPB CTBP2 TXNDC9 PDZD2 CEBPA HSDL2 DAP CRIP2 TIMP1 RELN MYOF PBXIP1 LYZ SMARCD2 HSPA1A IFI44L SPAG1 CEACAM6 APMAP KRT7 ADORA3 AOX1 RPS6KA1
ARHGEF28 TAGLN2 SFTPA2 EXOC3 POR VSIG4 TXNIP C7 GPX2 TSC22D1 SFTPC SFTPD CSRP2 IFITM1 CSTA OAZ1 BBOX1 SLC39A8 CX3CR1 AMACR DOCK4 MAP3K5 SYT17 CFI PXDN
PXDC1 OSMR TNFSF13 RTN1 MEG3 GRN FBP1 TSPAN1 LGALS1 SOSTDC1 SLC1A3 FPR1 RFC2 PIP5K1B PTHLH TSPAN12 MPZL2 DHCR7 PKP2 ID1 TAPBP APOC2 EHF RFNG WBP1L
SLC34A2 DHCR24 PRSS21 PPP1CA CNTN1 HBB C4BPA TBCB MXD4 NDUFS6 ANO10 NFATC3 PIP TNFRSF21 PLCE1 LAPTM5 KLK8 CLDN5 MAOB PALMD SCGB2A1 ROBO1 DENND3 BAD CP
RFTN1 KAZN AAMDC IFI6 SH3YL1 TUBB4B AK1 TKTL1 GUCY2C SEC24C LTBP1 GLUL DLK1 IL6ST RBPMS OLR1 LAGE3 TRIM8 YPEL5 USP11 CLCA2 CD46 SLC26A2 KCNJ15 TM9SF3
WIPI1 SLC15A2 PLLP ATP6AP1 KIF3B ATG101 TNFSF10 C1QB CXADR PEG10 ECHS1 ABCA1 PLEKHA5 OTULINL CYP4B1 BRINP3 APOC1 LGR5 CDK2AP2 MYL1 TIMM17B RNF114 SPAG4 ZBED2 LMO3
